sulfaguanidine-4839
Homo sapiens, Harmonizome dataset CMAP Signatures of Differentially Expressed Genes for Small Molecules

Set type: small molecule perturbation
Association: gene-small molecule associations by differential expression of gene following small molecule perturbation
Measurement: gene expression by microarray

Increased expression (100):
- ACADS (acyl-CoA dehydrogenase short chain)
- ADAM23 (ADAM metallopeptidase domain 23)
- ADGRA2 (adhesion G protein-coupled receptor A2)
- AGAP2 (ArfGAP with GTPase domain, ankyrin repeat and PH domain 2)
- AIF1 (allograft inflammatory factor 1)
- ALOX12 (arachidonate 12-lipoxygenase, 12S type)
- AMPD1 (adenosine monophosphate deaminase 1)
- ATXN2L (ataxin 2 like)
- AVPR1B (arginine vasopressin receptor 1B)
- B3GNT4 (UDP-GlcNAc:betaGal beta-1,3-N-acetylglucosaminyltransferase 4)
- B4GALT6 (beta-1,4-galactosyltransferase 6)
- BAIAP3 (BAI1 associated protein 3)
- BAZ2A (bromodomain adjacent to zinc finger domain 2A)
- BCO1 (beta-carotene oxygenase 1)
- BIN1 (bridging integrator 1)
- BORCS6 (BLOC-1 related complex subunit 6)
- BTF3P11 (basic transcription factor 3 pseudogene 11)
- C22orf46P (chromosome 22 open reading frame 46, pseudogene)
- CBX8 (chromobox 8)
- CCRL2 (C-C motif chemokine receptor like 2)
- CDK20 (cyclin dependent kinase 20)
- CEP250 (centrosomal protein 250)
- CHRNA2 (cholinergic receptor nicotinic alpha 2 subunit)
- CHST3 (carbohydrate sulfotransferase 3)
- CLCN4 (Cl-/H+ antiporter 4)
- CLGN (calmegin)
- CMKLR2 (chemerin chemokine-like receptor 2)
- COL1A1 (collagen type I alpha 1 chain)
- COL5A2 (collagen type V alpha 2 chain)
- CTH (cystathionine gamma-lyase)
- DCAF4 (DDB1 and CUL4 associated factor 4)
- DCTN1 (dynactin subunit 1)
- DHX34 (DExH-box helicase 34)
- EXT1 (exostosin glycosyltransferase 1)
- FAIM2 (Fas apoptotic inhibitory molecule 2)
- FGF16 (fibroblast growth factor 16)
- FOXN3 (forkhead box N3)
- FST (follistatin)
- HBEGF (heparin binding EGF like growth factor)
- HLCS (holocarboxylase synthetase)
- HMGN5 (high mobility group nucleosome binding domain 5)
- HSDL2 (hydroxysteroid dehydrogenase like 2)
- HTR6 (5-hydroxytryptamine receptor 6)
- IGHA1 (immunoglobulin heavy constant alpha 1)
- IGLJ3 (immunoglobulin lambda joining 3)
- IL22 (interleukin 22)
- ITGA6 (integrin subunit alpha 6)
- ITM2C (integral membrane protein 2C)
- KCNG1 (potassium voltage-gated channel modifier subfamily G member 1)
- KLHL22 (kelch like family member 22)
- LARP7 (La ribonucleoprotein 7, transcriptional regulator)
- LRCH4 (leucine rich repeats and calponin homology domain containing 4)
- LRRC1 (leucine rich repeat containing 1)
- MAPK7 (mitogen-activated protein kinase 7)
- MAST2 (microtubule associated serine/threonine kinase 2)
- MST1 (macrophage stimulating 1)
- MTHFR (methylenetetrahydrofolate reductase)
- MYB (MYB proto-oncogene, transcription factor)
- NCR2 (natural cytotoxicity triggering receptor 2)
- NDOR1 (NADPH dependent diflavin oxidoreductase 1)
- NT5M (5',3'-nucleotidase, mitochondrial)
- OSGIN2 (oxidative stress induced growth inhibitor family member 2)
- OVOL1 (ovo like transcriptional repressor 1)
- PATZ1 (POZ/BTB and AT hook containing zinc finger 1)
- PCDHGA10 (protocadherin gamma subfamily A, 10)
- PCLO (piccolo presynaptic cytomatrix protein)
- PLCD1 (phospholipase C delta 1)
- PLEKHF1 (pleckstrin homology and FYVE domain containing 1)
- PLK4 (polo like kinase 4)
- POM121 (POM121 transmembrane nucleoporin)
- PPIL2 (peptidylprolyl isomerase like 2)
- RAD23B (RAD23 nucleotide excision repair protein B)
- RCAN1 (regulator of calcineurin 1)
- S100A8 (S100 calcium binding protein A8)
- SALL1 (spalt like transcription factor 1)
- SDHD (succinate dehydrogenase complex subunit D)
- SH3BP2 (SH3 domain binding protein 2)
- SIRT5 (sirtuin 5)
- SNCAIP (synuclein alpha interacting protein)
- SP100 (SP100 nuclear body protein)
- SRSF7 (serine and arginine rich splicing factor 7)
- SSTR4 (somatostatin receptor 4)
- STAB2 (stabilin 2)
- SUGP1 (SURP and G-patch domain containing 1)
- SYNDIG1 (synapse differentiation inducing 1)
- TAF4B (TATA-box binding protein associated factor 4b)
- TFPI (tissue factor pathway inhibitor)
- THTPA (thiamine triphosphatase)
- TJAP1 (tight junction associated protein 1)
- TNFRSF11B (TNF receptor superfamily member 11b)
- TSNAXIP1 (translin associated factor X interacting protein 1)
- TTC38 (tetratricopeptide repeat domain 38)
- UGT2B15 (UDP glucuronosyltransferase family 2 member B15)
- VN1R1 (vomeronasal 1 receptor 1)
- VPS26C (VPS26 endosomal protein sorting factor C)
- WNT10B (Wnt family member 10B)
- WSB1 (WD repeat and SOCS box containing 1)
- XRCC4 (X-ray repair cross complementing 4)
- ZNF280A (zinc finger protein 280A)
- ZNF442 (zinc finger protein 442)

Decreased expression (98):
CRYZL1, SMIM14, GSTT1, SLC22A4, SLC9D1, RPL10L, UBTD1, CHST10, UBE2NL, ZNF205, CXADR, VAX2, SUV39H1, RAB3IL1, STRA6, ALOX12P2, ZNF510, CDK3, GEMIN8, NPY5R, CEP85, NDRG4, PRODH, OR7E47P, FLJ21369,
URM1, ROBO3, DDX54, SCN1B, EGLN3, CLCN2, MATCAP2, CAMTA2, FADS2, FLCN, RUNDC3B, ANXA2P3, PNPLA6, ARRB1, SND1-IT1, IFT81, SREK1IP1, HLA-J, NOD1, HELZ, IFT140, PCOTH, SLC20A2, PTPRE, CISH,
ADPRM, ADCY6, C9orf40, STAG3L4, ZBED1, CLDND1, NT5DC3, SAYSD1, MANBA, KREMEN2, FGF23, ATG16L1, NR2C2, ARRB2, CNKSR1, MICAL3, TOPORS, PHLPP1, CAMKMT, PRICKLE3, TUBA3C, VASH2, SLC37A1, FSTL3, CHKB,
MXD3, C1orf159, ZDHHC18, B3GNT3, CHPF, OPA3, DOCK1, PLEKHA6, DSCAM, CCDC186, ABCC4, ZNF16, PIM2, CLEC16A, MTCL1, EXOC5, CPAP, MVD, OVGP1, TRAF6, NACA2, SPAG4, CFAP44
